Gene set: CPC006 VCAP 24H-a112550.cdx-11.1
Species: Homo sapiens
Database: Enrichr library LINCS L1000 Chem Pert
Set type: genes differentially expressed after treatment with a drug or compound
Resource: https://clue.io/

Up-regulated or higher (72):
- AASS (aminoadipate-semialdehyde synthase)
- ACAA2 (acetyl-CoA acyltransferase 2)
- ADH5 (alcohol dehydrogenase 5 (class III), chi polypeptide)
- ADIPOR1 (adiponectin receptor 1)
- AKR1C2 (aldo-keto reductase family 1 member C2)
- ALDH1L1 (aldehyde dehydrogenase 1 family member L1)
- ANGEL2 (angel homolog 2)
- ANK1 (ankyrin 1)
- ARHGAP22 (Rho GTPase activating protein 22)
- ATP2A3 (ATPase sarcoplasmic/endoplasmic reticulum Ca2+ transporting 3)
- BMAL1 (basic helix-loop-helix ARNT like 1)
- CAPN10 (calpain 10)
- CBLL1 (Cbl proto-oncogene like 1)
- CDC14A (cell division cycle 14A)
- CDKN2D (cyclin dependent kinase inhibitor 2D)
- COLQ (collagen like tail subunit of asymmetric acetylcholinesterase)
- CYP2R1 (cytochrome P450 family 2 subfamily R member 1)
- DCAF11 (DDB1 and CUL4 associated factor 11)
- DNAH6 (dynein axonemal heavy chain 6)
- DNAJC6 (DnaJ heat shock protein family (Hsp40) member C6)
- DNMT1 (DNA methyltransferase 1)
- DNMT3L (DNA methyltransferase 3 like)
- DTNA (dystrobrevin alpha)
- EPN2 (epsin 2)
- FBXO9 (F-box protein 9)
- GABBR2 (gamma-aminobutyric acid type B receptor subunit 2)
- GATD3 (glutamine amidotransferase class 1 domain containing 3)
- GTF2E2 (general transcription factor IIE subunit 2)
- H2BC8 (H2B clustered histone 8)
- HAVCR1 (hepatitis A virus cellular receptor 1)
- HSPA13 (heat shock protein family A (Hsp70) member 13)
- IFT74 (intraflagellar transport 74)
- ITM2B (integral membrane protein 2B)
- JUN (Jun proto-oncogene, AP-1 transcription factor subunit)
- KCNJ5 (potassium inwardly rectifying channel subfamily J member 5)
- KDM4A (lysine demethylase 4A)
- LGR4 (leucine rich repeat containing G protein-coupled receptor 4)
- LOC100508797
- LPAL2 (lipoprotein(a) like 2 (pseudogene))
- MACO1 (macoilin 1)
- MAP2K3 (mitogen-activated protein kinase kinase 3)
- MDN1 (midasin AAA ATPase 1)
- MSX1 (msh homeobox 1)
- NEU2 (neuraminidase 2)
- NPBWR2 (neuropeptides B and W receptor 2)
- NUDT9 (nudix hydrolase 9)
- OAT (ornithine aminotransferase)
- P2RY2 (purinergic receptor P2Y2)
- PDK3 (pyruvate dehydrogenase kinase 3)
- PKP3 (plakophilin 3)
- PNMA2 (PNMA family member 2)
- PPFIBP2 (PPFIB scaffold protein 2)
- PPIA (peptidylprolyl isomerase A)
- PPP6R1 (protein phosphatase 6 regulatory subunit 1)
- PRKCI (protein kinase C iota)
- PRPH (peripherin)
- PTGDR (prostaglandin D2 receptor)
- PTPRF (protein tyrosine phosphatase receptor type F)
- RBM15B (RNA binding motif protein 15B)
- RFC5 (replication factor C subunit 5)
- RRP8 (ribosomal RNA processing 8)
- SFRP1 (secreted frizzled related protein 1)
- SNX11 (sorting nexin 11)
- SPAG7 (sperm associated antigen 7)
- STX1A (syntaxin 1A)
- SUB1 (SUB1 regulator of transcription)
- TBX10 (T-box transcription factor 10)
- TCF7 (transcription factor 7)
- TGM2 (transglutaminase 2)
- TOR1AIP1 (torsin 1A interacting protein 1)
- WWC2 (WW and C2 domain containing 2)
- XK (X-linked Kx blood group antigen, Kell and VPS13A binding protein)

Down-regulated or lower (126):
- ACOT13 (acyl-CoA thioesterase 13)
- ACTB (actin beta)
- ADAM5 (ADAM metallopeptidase domain 5 (pseudogene))
- ADGRB3 (adhesion G protein-coupled receptor B3)
- ADGRE3 (adhesion G protein-coupled receptor E3)
- ADRB2 (adrenoceptor beta 2)
- ALOX12 (arachidonate 12-lipoxygenase, 12S type)
- ALOX12B (arachidonate 12-lipoxygenase, 12R type)
- AMD1 (adenosylmethionine decarboxylase 1)
- AMH (anti-Mullerian hormone)
- ANKRD27 (ankyrin repeat domain 27)
- ANKRD36BP2 (ankyrin repeat domain 36B pseudogene 2)
- AP4S1 (adaptor related protein complex 4 subunit sigma 1)
- APAF1 (apoptotic peptidase activating factor 1)
- ARAP3 (ArfGAP with RhoGAP domain, ankyrin repeat and PH domain 3)
- ARHGAP26 (Rho GTPase activating protein 26)
- ARHGEF10 (Rho guanine nucleotide exchange factor 10)
- ARL1 (ARF like GTPase 1)
- ARMC8 (armadillo repeat containing 8)
- ARSB (arylsulfatase B)
- ASB1 (ankyrin repeat and SOCS box containing 1)
- ASGR2 (asialoglycoprotein receptor 2)
- ATP5MJ (ATP synthase membrane subunit j)
- ATP6AP2 (ATPase H+ transporting accessory protein 2)
- ATP6V1D (ATPase H+ transporting V1 subunit D)
- ATP8B4 (ATPase phospholipid transporting 8B4 (putative))
- BABAM2 (BRISC and BRCA1 A complex member 2)
- BACH1 (BTB domain and CNC homolog 1)
- BAD (BCL2 associated agonist of cell death)
- BCL6 (BCL6 transcription repressor)
- BOP1 (BOP1 ribosomal biogenesis factor)
- BTC (betacellulin)
- BTN3A1 (butyrophilin subfamily 3 member A1)
- C2CD2 (C2 calcium dependent domain containing 2)
- C6orf62 (chromosome 6 open reading frame 62)
- C8A (complement C8 alpha chain)
- CADM4 (cell adhesion molecule 4)
- CD47 (CD47 molecule)
- CD6 (CD6 molecule)
- CD84 (CD84 molecule)
- CD86 (CD86 molecule)
- CDC16 (cell division cycle 16)
- CDH18 (cadherin 18)
- CDKL5 (cyclin dependent kinase like 5)
- CEACAM5 (CEA cell adhesion molecule 5)
- CES3 (carboxylesterase 3)
- CGREF1 (cell growth regulator with EF-hand domain 1)
- CHIC2 (cysteine rich hydrophobic domain 2)
- CHMP6 (charged multivesicular body protein 6)
- CHRNA5 (cholinergic receptor nicotinic alpha 5 subunit)
- CIAO3 (cytosolic iron-sulfur assembly component 3)
- CLDN9 (claudin 9)
- CNOT4 (CCR4-NOT transcription complex subunit 4)
- CNTLN (centlein)
- COA1 (cytochrome c oxidase assembly factor 1)
- COL5A1 (collagen type V alpha 1 chain)
- CXCL13 (C-X-C motif chemokine ligand 13)
- DAXX (death domain associated protein)
- DBN1 (drebrin 1)
- DCAKD (dephospho-CoA kinase domain containing)
- DDOST (dolichyl-diphosphooligosaccharide--protein glycosyltransferase non-catalytic subunit)
- DEGS1 (delta 4-desaturase, sphingolipid 1)
- DENR (density regulated re-initiation and release factor)
- DLK2 (delta like non-canonical Notch ligand 2)
- DNAJC1 (DnaJ heat shock protein family (Hsp40) member C1)
- DUSP3 (dual specificity phosphatase 3)
- DYNC2LI1 (dynein cytoplasmic 2 light intermediate chain 1)
- EED (embryonic ectoderm development)
- EGFR (epidermal growth factor receptor)
- ELK1 (ETS transcription factor ELK1)
- ELMO1 (engulfment and cell motility 1)
- ESRRA (estrogen related receptor alpha)
- ESS2 (ess-2 spliceosome associated protein)
- FAM13A (family with sequence similarity 13 member A)
- FBXW4P1 (F-box and WD repeat domain containing 4 pseudogene 1)
- FERMT2 (FERM domain containing kindlin 2)
- FGFR2 (fibroblast growth factor receptor 2)
- FLJ11292
- FOLH1 (folate hydrolase 1)
- FRAT1 (FRAT regulator of Wnt signaling pathway 1)
- FRAT2 (FRAT regulator of Wnt signaling pathway 2)
- FUBP1 (far upstream element binding protein 1)
- FUT2 (fucosyltransferase 2 (H blood group))
- GABRG2 (gamma-aminobutyric acid type A receptor subunit gamma2)
- GFI1B (growth factor independent 1B transcriptional repressor)
- GK (glycerol kinase)
- GMIP (GEM interacting protein)
- GNB3 (G protein subunit beta 3)
- GPATCH3 (G-patch domain containing 3)
- GPR25 (G protein-coupled receptor 25)
- GPX7 (glutathione peroxidase 7)
- GRK3 (G protein-coupled receptor kinase 3)
- GSK3A (glycogen synthase kinase 3 alpha)
- GTPBP4 (GTP binding protein 4)
- GUCA2B (guanylate cyclase activator 2B)
- GUCY1A2 (guanylate cyclase 1 soluble subunit alpha 2)
- H2AC8 (H2A clustered histone 8)
- HAMP (hepcidin antimicrobial peptide)
- HNRNPC (heterogeneous nuclear ribonucleoprotein C)
- HROB (homologous recombination factor with OB-fold)
- HTATSF1 (HIV-1 Tat specific factor 1)
- IL1B (interleukin 1 beta)
- ITGB5 (integrin subunit beta 5)
- JMJD6 (jumonji domain containing 6, arginine demethylase and lysine hydroxylase)
- KHDC4 (KH domain containing 4, pre-mRNA splicing factor)
- KIFBP (kinesin family binding protein)
- LAGE3 (L antigen family member 3)
- LSR (lipolysis stimulated lipoprotein receptor)
- LYRM1 (LYR motif containing 1)
- MYL9 (myosin light chain 9)
- NGRN (neugrin, neurite outgrowth associated)
- OPLAH (5-oxoprolinase, ATP-hydrolysing)
- OXCT1 (3-oxoacid CoA-transferase 1)
- P4HA2 (prolyl 4-hydroxylase subunit alpha 2)
- PIP4K2B (phosphatidylinositol-5-phosphate 4-kinase type 2 beta)
- PLEKHH3 (pleckstrin homology, MyTH4 and FERM domain containing H3)
- PSME2 (proteasome activator subunit 2)
- RETREG2 (reticulophagy regulator family member 2)
- RPN1 (ribophorin I)
- SACK1E (scaffolding CK1 anchoring protein E)
- STAT5B (signal transducer and activator of transcription 5B)
- TGFBR2 (transforming growth factor beta receptor 2)
- TIMM17B (translocase of inner mitochondrial membrane 17B)
- TRAM2 (translocation associated membrane protein 2)
- ZC2HC1C (zinc finger C2HC-type containing 1C)
- ZNF862 (zinc finger protein 862)
